Gene list: Minodronic acid_RPMI-7951
Species: Homo sapiens
Database: Harmonizome dataset Tahoe Therapeutics Tahoe 100M Perturbation Atlas
Description: Minodronic acid perturbation in RPMI-7951 cell line (Tahoe Therapeutics)
Set type: drug perturbation
Association: gene-drug perturbation associations by differential expression of gene following drug perturbation
Measurement: gene expression by RNA-seq

Increased expression (100):
- MYH9 (myosin heavy chain 9)
- STC1 (stanniocalcin 1)
- HLA-B (major histocompatibility complex, class I, B)
- ANGPTL4 (angiopoietin like 4)
- B2M (beta-2-microglobulin)
- VEGFA (vascular endothelial growth factor A)
- GAPDH (glyceraldehyde-3-phosphate dehydrogenase)
- IFI6 (interferon alpha inducible protein 6)
- STAT1 (signal transducer and activator of transcription 1)
- SMAD3 (SMAD family member 3)
- HDAC9 (histone deacetylase 9)
- PLEC (plectin)
- PPP1R15A (protein phosphatase 1 regulatory subunit 15A)
- AKAP12 (A-kinase anchoring protein 12)
- PALM2AKAP2 (PALM2 and AKAP2 fusion)
- ZBTB38 (zinc finger and BTB domain containing 38)
- FHIT (fragile histidine triad diadenosine triphosphatase)
- SP100 (SP100 nuclear body protein)
- PARP14 (poly(ADP-ribose) polymerase family member 14)
- HIVEP2 (HIVEP zinc finger 2)
- DCBLD2 (discoidin, CUB and LCCL domain containing 2)
- SPTBN1 (spectrin beta, non-erythrocytic 1)
- COL5A1 (collagen type V alpha 1 chain)
- NFATC2 (nuclear factor of activated T cells 2)
- NAV1 (neuron navigator 1)
- IGFBP3 (insulin like growth factor binding protein 3)
- HSP90B1 (heat shock protein 90 beta family member 1)
- SFTPA2 (surfactant protein A2)
- ITPR1 (inositol 1,4,5-trisphosphate receptor type 1)
- HSP90AA1 (heat shock protein 90 alpha family class A member 1)
- HLA-A (major histocompatibility complex, class I, A)
- FAT1 (FAT atypical cadherin 1)
- PLOD2 (procollagen-lysine,2-oxoglutarate 5-dioxygenase 2)
- ASPH (aspartate beta-hydroxylase)
- LOXL2 (lysyl oxidase like 2)
- LRMDA (leucine rich melanocyte differentiation associated)
- EXT1 (exostosin glycosyltransferase 1)
- SVIL (supervillin)
- EEF2 (eukaryotic translation elongation factor 2)
- RPS17 (ribosomal protein S17)
- RPS12 (ribosomal protein S12)
- TPT1 (tumor protein, translationally-controlled 1)
- TGFBI (transforming growth factor beta induced)
- FAM20C (FAM20C golgi associated secretory pathway kinase)
- MX1 (MX dynamin like GTPase 1)
- APP (amyloid beta precursor protein)
- CD44 (CD44 molecule (IN blood group))
- HSPA8 (heat shock protein family A (Hsp70) member 8)
- AGAP1 (ArfGAP with GTPase domain, ankyrin repeat and PH domain 1)
- IFI44L (interferon induced protein 44 like)
- TRIO (trio Rho guanine nucleotide exchange factor)
- WWTR1 (WW domain containing transcription regulator 1)
- SQSTM1 (sequestosome 1)
- ABL2 (ABL proto-oncogene 2, non-receptor tyrosine kinase)
- RPS6 (ribosomal protein S6)
- SRRM2 (serine/arginine repetitive matrix 2)
- TNIP1 (TNFAIP3 interacting protein 1)
- MAGI2 (membrane associated guanylate kinase, WW and PDZ domain containing 2)
- SAMD9 (sterile alpha motif domain containing 9)
- SERPINE1 (serpin family E member 1)
- IFIT3 (interferon induced protein with tetratricopeptide repeats 3)
- APLP2 (amyloid beta precursor like protein 2)
- RPL37A (ribosomal protein L37a)
- HLA-E (major histocompatibility complex, class I, E)
- KCNMA1 (potassium calcium-activated channel subfamily M alpha 1)
- H1-0 (H1.0 linker histone)
- PMP22 (peripheral myelin protein 22)
- NRIP1 (nuclear receptor interacting protein 1)
- RUNX1 (RUNX family transcription factor 1)
- RPS8 (ribosomal protein S8)
- RPL3 (ribosomal protein L3)
- MCL1 (MCL1 apoptosis regulator, BCL2 family member)
- AFAP1 (actin filament associated protein 1)
- EIF2AK2 (eukaryotic translation initiation factor 2 alpha kinase 2)
- SMYD3 (SET and MYND domain containing 3)
- RNF213 (ring finger protein 213)
- APCDD1L (APC down-regulated 1 like)
- RALY (RALY heterogeneous nuclear ribonucleoprotein)
- IMMP2L (inner mitochondrial membrane peptidase subunit 2)
- RPL31 (ribosomal protein L31)
- FLNB (filamin B)
- SPTAN1 (spectrin alpha, non-erythrocytic 1)
- HLA-C (major histocompatibility complex, class I, C)
- IFITM3 (interferon induced transmembrane protein 3)
- MTSS1 (MTSS I-BAR domain containing 1)
- DHRS3 (dehydrogenase/reductase 3)
- COL6A2 (collagen type VI alpha 2 chain)
- HIVEP3 (HIVEP zinc finger 3)
- ZSWIM6 (zinc finger SWIM-type containing 6)
- HNRNPA2B1 (heterogeneous nuclear ribonucleoprotein A2/B1)
- NONO (non-POU domain containing octamer binding)
- RPLP1 (ribosomal protein lateral stalk subunit P1)
- IFIH1 (interferon induced with helicase C domain 1)
- ABTB2 (ankyrin repeat and BTB domain containing 2)
- RPL11 (ribosomal protein L11)
- EEF1A1 (eukaryotic translation elongation factor 1 alpha 1)
- WWOX (WW domain containing oxidoreductase)
- SEPTIN9 (septin 9)
- RSAD2 (radical S-adenosyl methionine domain containing 2)
- MT2A (metallothionein 2A)

Decreased expression (100):
- VIM (vimentin)
- FN1 (fibronectin 1)
- COL1A2 (collagen type I alpha 2 chain)
- TIMP3 (TIMP metallopeptidase inhibitor 3)
- TPM4 (tropomyosin 4)
- PGK1 (phosphoglycerate kinase 1)
- GOLGA4 (golgin A4)
- POTEF (POTE ankyrin domain family member F)
- GARS1 (glycyl-tRNA synthetase 1)
- CENPF (centromere protein F)
- CD109 (CD109 molecule)
- RTN4 (reticulon 4)
- RBPJ (recombination signal binding protein for immunoglobulin kappa J region)
- ERO1A (endoplasmic reticulum oxidoreductase 1 alpha)
- BIRC6 (baculoviral IAP repeat containing 6)
- NDRG1 (N-myc downstream regulated 1)
- COL1A1 (collagen type I alpha 1 chain)
- SMC4 (structural maintenance of chromosomes 4)
- TOP2A (DNA topoisomerase II alpha)
- GFPT1 (glutamine--fructose-6-phosphate transaminase 1)
- UBR5 (ubiquitin protein ligase E3 component n-recognin 5)
- PDE4D (phosphodiesterase 4D)
- SETD5 (SET domain containing 5)
- ZNF292 (zinc finger protein 292)
- SRP54 (signal recognition particle 54)
- TFG (trafficking from ER to golgi regulator)
- PTPN14 (protein tyrosine phosphatase non-receptor type 14)
- FKBP1A (FKBP prolyl isomerase 1A)
- RAB7A (RAB7A, member RAS oncogene family)
- ZFP36L1 (ZFP36 like 1 zinc finger CCCH-type)
- LRRFIP2 (LRR binding FLII interacting protein 2)
- KDM5B (lysine demethylase 5B)
- ITCH (itchy E3 ubiquitin protein ligase)
- DIAPH3 (diaphanous related formin 3)
- GNAS (GNAS complex locus)
- TPX2 (TPX2 microtubule nucleation factor)
- SPARC (secreted protein acidic and cysteine rich)
- CALU (calumenin)
- UBA6 (ubiquitin like modifier activating enzyme 6)
- COPA (coat protein complex I subunit alpha)
- WASF2 (WASP family member 2)
- SEC31A (SEC31 homolog A, COPII component)
- RAB5A (RAB5A, member RAS oncogene family)
- LMAN1 (lectin, mannose binding 1)
- NUP58 (nucleoporin 58)
- LCORL (ligand dependent nuclear receptor corepressor like)
- P4HB (prolyl 4-hydroxylase subunit beta)
- ARF4 (ARF GTPase 4)
- KMT2E (lysine methyltransferase 2E (inactive))
- HSPA5 (heat shock protein family A (Hsp70) member 5)
- PDPK1 (3-phosphoinositide dependent protein kinase 1)
- EYA1 (EYA transcriptional coactivator and phosphatase 1)
- RNF24 (ring finger protein 24)
- KMT2C (lysine methyltransferase 2C)
- SERPINE2 (serpin family E member 2)
- DDR2 (discoidin domain receptor tyrosine kinase 2)
- ANKRD28 (ankyrin repeat domain 28)
- LOX (lysyl oxidase)
- S100A6 (S100 calcium binding protein A6)
- COL5A2 (collagen type V alpha 2 chain)
- TMEM39A (transmembrane protein 39A)
- HILPDA (hypoxia inducible lipid droplet associated)
- PFKFB4 (6-phosphofructo-2-kinase/fructose-2,6-biphosphatase 4)
- CENPE (centromere protein E)
- ZEB1 (zinc finger E-box binding homeobox 1)
- DPYSL3 (dihydropyrimidinase like 3)
- SEPTIN7 (septin 7)
- FAM162A (family with sequence similarity 162 member A)
- RAB6A (RAB6A, member RAS oncogene family)
- ECT2 (epithelial cell transforming 2)
- EIF2AK3 (eukaryotic translation initiation factor 2 alpha kinase 3)
- PFN1 (profilin 1)
- PRC1 (protein regulator of cytokinesis 1)
- ZMYM2 (zinc finger MYM-type containing 2)
- MKI67 (marker of proliferation Ki-67)
- CALD1 (caldesmon 1)
- ATP13A3 (ATPase 13A3)
- HP1BP3 (heterochromatin protein 1 binding protein 3)
- MORF4L2 (mortality factor 4 like 2)
- COPB2 (coat protein complex I subunit beta 2)
- RAB1A (RAB1A, member RAS oncogene family)
- INSIG2 (insulin induced gene 2)
- RABGEF1 (RAB guanine nucleotide exchange factor 1)
- TMEM165 (transmembrane protein 165)
- RBM39 (RNA binding motif protein 39)
- MEF2A (myocyte enhancer factor 2A)
- KHDRBS1 (KH RNA binding domain containing, signal transduction associated 1)
- MMP12 (matrix metallopeptidase 12)
- SEC24D (SEC24 homolog D, COPII component)
- PLIN2 (perilipin 2)
- QKI (QKI, KH domain containing RNA binding)
- SLC25A36 (solute carrier family 25 member 36)
- BRWD3 (bromodomain and WD repeat domain containing 3)
- MYADM (myeloid associated differentiation marker)
- FAM13A (family with sequence similarity 13 member A)
- WSB1 (WD repeat and SOCS box containing 1)
- PAPSS2 (3'-phosphoadenosine 5'-phosphosulfate synthase 2)
- USP3 (ubiquitin specific peptidase 3)
- SGO2 (shugoshin 2)
- PSD3 (pleckstrin and Sec7 domain containing 3)
